Ranolazine_NCI-H596
Homo sapiens, Harmonizome dataset Tahoe Therapeutics Tahoe 100M Perturbation Atlas

Ranolazine perturbation in NCI-H596 cell line (Tahoe Therapeutics)

Set type: drug perturbation
Association: gene-drug perturbation associations by differential expression of gene following drug perturbation
Measurement: gene expression by RNA-seq

Increased expression (66):
PDE4D, GRAMD1B, JARID2, FXR1, EGFR, COL5A2, MAP4K4, SLC2A13, TSC22D2, B2M, RUNX1, EPS8, ADAMTS6, PHF3, ITCH, RPS16, CCNL1, FN1, APBB2, TOP1, ZNF292, PKM, WWTR1, USP3, CD55,
CALM1, ERO1A, PDLIM5, MAML3, GNAS, EFNA5, AKAP12, RERE, ZMYM2, WSB1, PARD3, RBPJ, ADNP, SPAG9, ASPH, FNDC3B, KCNMA1, MED13, UBR5, KDM5B, TXNRD1, ARID1B, BIRC6, MEF2A, TRIO,
JMJD1C, P4HA1, PTPN12, MT2A, PTK2, GBE1, HNRNPC, EIF1, HERC4, TMSB10, PABPC1, IMMP2L, PGK1, RASA3, SBF2, EXT1

Decreased expression (71):
NDRG1 GAPDH HSP90AB1 GPC6 HSP90AA1 KMT2C HSPA5 PTMA VMP1 KANSL1 ITGB1 MACF1 PCCA SERPINE1 NALF1 PDE10A VIM ERRFI1 KMT2E ACTG1 ABL2 GOLGA4 TRA2A PRRC2C YWHAZ
RPL35A ANKRD11 PALM2AKAP2 FLNB RORA NSMCE2 MYOF ATP13A3 NAMPT ATP2B1 NAP1L1 SRPK2 SEMA3A ANKRD12 RPS6 DST ZFAND3 RAP1B LDHA NCOR1 IGFBP5 ENO1 TPT1 WAC KTN1
NPAS2 CHD1 TTC3 PLOD2 AGAP1 OGA MKLN1 PRELID2 IGFBP3 MYO1E DSCAM USP34 PITPNC1 PTGS2 LMO7 BRIP1 RPL23 MON2 HSP90B1 CHD9 NFAT5
